# NPTN

Organism: Homo sapiens
Source: Harmonizome dataset LINCS L1000 CMAP CRISPR Knockout Consensus Signatures
Set type: gene perturbation
Association: gene-gene associations by differential expression of gene A following perturbation of gene B
Measurement: gene expression by L1000 assay

neuroplastin. This gene encodes a type I transmembrane protein belonging to the Ig superfamily. The protein is believed to be involved in cell-cell interactions or cell-substrate interactions. Alternative splicing results in multiple transcript variants. [provided by RefSeq, May 2009] (NCBI Entrez Gene Database, 27020)

Increased expression (249):
WASHC4, KRT14, TM9SF3, ADIRF, IGFBP1, NT5E, MXRA7, ASPN, GPX3, CSGALNACT1, BGN, IFI27, MAOA, COL6A2, PLOD2, CXCL14, FGL1, MT1M, GNG12, PLS3, RAB13, SLC39A14, KRT15, MT1G, CCL5,
SGK1, MT1X, CXCL9, BCHE, DNAJA3, STXBP2, PLA1A, SLC3A1, APOD, DEGS1, C1R, ITIH3, GOLM1, IRS1, ACSL1, SH3BP4, SERPINF1, SPOCK1, CAPN2, PCOLCE2, ELOVL5, PIEZO1, KLK3, CCL19, NR2F2,
CD44, PDGFRA, SHROOM2, ENAH, NHS, RIN2, ORM1, C1S, ADAM9, ITIH1, ARNT2, GNG11, ADGRG6, HAMP, ZBTB16, NNMT, AKAP8, PPP3CA, GDF15, NFIB, KRT5, RAB29, DDAH1, MYBL1, GLUD1,
SH3BGRL, EPS8, MT1H, LECT2, TPSAB1, DENND5A, CHPT1, SCN3A, FGA, CAV1, TXLNA, DIPK1A, GULP1, NKG7, HOMER2, CFH, NPEPL1, LYZ, FGB, CRP, AFM, VGF, APCS, KLK2, VEGFC,
AHSG, ARHGAP29, AQP9, TRIM8, DEFB1, ZMIZ1, VCAM1, FGG, CFB, SORBS2, PCGF2, GBA1LP, CCDC92, SAA4, TBCD, CCL21, UGDH, MT1HL1, PPP1R3C, ITGB1, ERLIN1, FLOT1, CD40, SPRED2, MBL2,
CD99, NFATC3, PXDC1, BTG1, TWF1, FABP1, P4HB, SERPINF2, DERA, JAG1, DCXR, FGFR3, AQP3, CPS1, SPON2, CXCL10, PCK1, CAV2, COBLL1, IPO13, TMEM176B, ARHGEF10, MMP1, ALDH1L1, MMP11,
OS9, LIMS1, NPY1R, APOC2, ALDH1A1, AMBP, SLC22A1, FMO3, PDCD4, GRB14, NME3, ZCCHC14, TM4SF4, SMS, COQ8A, GNE, ANGPTL2, ABHD6, PGAP3, EPHX1, PLXNA1, CROCCP2, GSAP, COL3A1, LAMC1,
PAH, YBX3, TNS1, SLC25A1, ZNF217, MT1F, SERPINA4, GNA11, PALM, LUM, TMPRSS4, MAZ, A2M, WWP2, APOB, SNAP23, NMT2, MET, STK39, C9, CFTR, SERPINB2, TNFRSF10B, NUPR1, TFPI,
PLPP3, PFN2, OLFM4, PRAME, ANGPTL3, IL7R, FAM13A, XPO7, ADH1A, GTF3A, C2, WBP1L, FOXA1, WDR13, SLC38A4, FASN, STEAP1, GZMA, CIB1, AKR1C4, PDE2A, ATP6V0E2, UGT2B4, SCAMP4, C1orf115,
CAMSAP2, ZBTB18, GPNMB, CD9, SAMD4A, FKBP11, SPP2, SDC1, SYNM, RND3, DCT, ANXA4, MT2A, VEGFA, CREBL2, PDLIM4, OSGIN1, F12, ADAMDEC1, TMBIM6, CYP3A7, FKBP4, TIMP3, S100A10

Decreased expression (249):
SSBP2, PTGS2, CHGB, GUSBP3, MAP7, DNMT3A, SPON1, NPIPB3, SLPI, SELENOP, PAK1, COG7, H2AC6, GPM6B, CNOT4, CDC20, NEFH, AUTS2, NTS, H2BC5, BMP4, LTF, CALB1, GALNT12, RAB11FIP1,
TNNC1, ITM2A, EGR2, CD200, FUT8, CD59, FAM30A, TLE4, DNMT3B, CKS2, ATP8B1, CCNA1, MEG3, COL4A6, PELI1, CARHSP1, ANXA3, ATP6V1D, LRRC37A3, MAP3K8, CX3CR1, THBS1, NR4A2, NPR3, PIP5K1B,
GASK1B, DHRS2, PTHLH, NDNF, GLIPR1, SRC, B3GNT2, ZNF721, RTN2, ANOS1, HPGD, NLRP2, CADM1, KCTD12, RHOH, CGA, BTK, PADI2, LRP2, ZNF160, ZNF652, ABHD17B, LCP1, RRAGA, FBN1,
COL4A5, PLP1, TREM1, PLIN3, PELI2, EIF5, TMEM47, ATP8A1, ADAM12, SLC7A7, SEL1L3, HACD3, RNF167, FLRT3, MAP2K6, SERPINH1, ELL2, H2BC9, VCAN, GET1, GTF2H2B, ACTC1, DDX11, SIRT3, TGFBR2,
LDLR, ADGRE1, SFRP4, ACLY, IRF4, ID2, TRMT2B, TRIM36, SORL1, PPBP, MCUR1, REL, DUSP2, SERPINE2, AP1S1, BEX4, ZNF426, SFRP1, PDZD2, WSB1, CEACAM6, ERBB4, ST6GALNAC5, U2AF1, FABP5,
NREP, TPM4, CPE, BHLHE41, MEN1, BTG2, SNHG14, GPR37, DLST, ZNF665, C1QTNF3, EIF5A, GPC3, ZNF331, ADAM28, HACD1, ZNF91, SFTPC, PEA15, CHEK1, ZNF165, GDE1, PRKCQ, CHODL, GNA13,
CCDC88A, ZNF43, NEFM, PTBP3, NDUFB2, HSPD1, CD48, ADAM10, AP1S2, FAR2, ZNF44, CRABP2, SRSF1, CSNK1A1, CDKN1C, PHACTR4, GTF2H3, AQP4, PLAGL1, CCL14, OLFM1, S100B, PCSK1, PUF60, SNAP25,
PTPN22, MSL1, RFC2, NFYA, PRKCB, ATP1A2, CITED2, UBE2H, DACT1, ADO, STAC, MRPS16, LAMP3, SLC2A3, TNNT1, SEMA3B, TMEM50B, GINS4, TIMM8B, HERPUD1, IRX5, MRPL19, EPB41L3, BCAT1, TAC1,
PNMA8A, PRDX2, ZNF611, HILPDA, RNF125, CPVL, CST1, MARCKS, NAIP, TNFAIP2, SCG5, PEG10, CCDC6, IKBKE, CASP6, SCAF4, GPC4, CLIC5, RAD23B, DIP2A, HIP1, PHC3, CDA, ZNF136, AHCYL2,
ENSA, EPHA1, MPHOSPH8, SLC1A3, CERS6, LRIF1, FGL2, TADA2A, H2BC21, GALNT14, PRR11, ETHE1, ZNF224, AKR1C3, CUX1, ZFAND5, COBL, POLR2J4, ZNF273, MAL, BTBD3, STMN2, RHOA, RSF1

Link: https://ncbi.nlm.nih.gov/gene/27020
